Organism: Homo sapiens
Source: Harmonizome dataset NIBR DRUG-seq U2OS MoA Box Gene Expression Profiles
Set type: drug perturbation
Association: gene-drug perturbation associations by differential expression of gene following drug perturbation
Measurement: gene expression by RNA-seq

Increased expression (47):
CLPTM1L UPP1 APOBEC3B RRM2 APLP1 CLU PYY DNAJB2 RPS29 DAD1 PHPT1 HSPB1 SNX8 NCAM2 ELOB CENPM TRIOBP LAMTOR4 TBCB RPS18 RPS16 GPX4 SFTPA2 SNRPA ATP5MC1
CIART CCDC167 ACOT1 PRDX5 RRAS PHLDA2 PDXK NDUFB7 RPL18A RPL36AL PTOV1 BLVRB ATP6V0B STAM2 FJX1 RNF138 LSM7 NUP93 CAPNS1 CSNK2B MLST8 ACOT2

Decreased expression (258):
KRT75 HRNR KRT81 CNN3 L1CAM F2R FSTL1 CRYAB RBP1 BEX2 IGFBP5 CPA4 PCLO KLK6 TNNT2 SERPINH1 LOXL1 SYTL3 TRIM16 CXCL14 SPARC SDK1 TAGLN NCF2 C1orf198
SDC2 SRPRA PPP3CA SUGCT SMIM29 TPM1 KRT34 MCAM CLDN4 MINDY4 KRT17 TMEM45A CAPN2 ARID5A KRTAP2-3 MYCBP PNPO SP100 AOX1 PKIB S100A10 PDLIM1 ANXA2 PMEPA1 PHLDA1
S100A2 DNPEP TMEM43 CMTM7 TAGLN2 DDIT4 SAT2 TGM2 ALDH9A1 GDPD5 WNT11 MED4 CTSC MRFAP1 HIF1A RAC2 TARDBP STXBP6 DUSP12 GLRX STEAP3 KHDRBS3 TPT1 TGFBI CREB3L1
DNAJC5 MAGED1 TIMM23 TIMP3 GSTM4 SPANXB1 SH3KBP1 TPST2 RASGRF1 CSTF2T THY1 CHD4 FHL2 BEX4 MT1E UBE2L6 QKI MAGEF1 PEA15 SERPINE2 CMSS1 ERH DUSP7 GSPT1 AHNAK
YBX3 UBL4A PLIN4 PDLIM7 RTL8C RTN4 APOL1 MRPL33 PEBP1 SFXN1 GDAP2 MYH9 DOCK2 PPY UXS1 FRMD5 INHBA GPRC5A RAI1 PLK2 ACKR3 SERPINB8 PXDN COMMD7 SYTL1
SLC25A4 ALCAM MT2A NIFK CIAO2A ARMCX2 EIF4A2 DCBLD2 ST6GALNAC5 RPS6 CALM2 NUDT11 TAX1BP3 COL13A1 FOXS1 SIRPA SRSF9 SEMA3B KPNB1 CREM YIPF5 MTFMT LIMK2 MDP1 PKP2
RMND5A SH3BP5 EDN2 CDC42 ACTN1 TWSG1 RIMKLB NOL4L SNX3 SPATS2L PRAME PHLDB2 YWHAQ CDK4 FLNA TGIF2 RBSN XPOT ZPR1 RBM4B NUPR1 HAPLN1 HBEGF KPNA4 DNAJC15
HNRNPM RHOBTB3 MICAL2 RASL10B ENDOD1 NKX3-1 UHRF1 TENT5B C1orf52 CZIB VOPP1 SH2B1 IPPK RSRC2 INAFM2 ARHGAP29 LARP6 CD63 COL16A1 SSR3 OCIAD2 RUNX1 UROD COL18A1 MSH2
SHMT2 CD59 AGFG1 FXN APPBP2 CKAP4 STX3 SHISA9 INKA2 ID3 SLC25A15 SFRP1 HIBADH MMP23B COG8 CNDP2 ESD RUNX2 USP24 GTF3C6 IDS UTP25 WDR26 N4BP2L2 SLC2A1
ZBTB7A FOXO6 PTS RMI2 MARCKSL1 TXNDC9 GMCL1 ADAMTS6 SRSF8 BLOC1S6 KCNAB2 BORCS5 ZNF503 KCNMA1 CYTL1 MIDN STK38 NOL3 TOMM34 HOXA11 PSRC1 PPIF COL4A2 SETX CALB2
NPTN IGFBP6 NAMPT SHROOM1 CSRP2 CACYBP ATXN7L3B CASP4

Gene set: CB-11-GB40_1uM
Dose=1uM, Smarca2-IN-6, ATPase SMARCA2, SMARCA4 Inhibitor targeting SMARCA2, SMARCA4 (Novartis, 145992229)
Link: https://pubchem.ncbi.nlm.nih.gov/compound/145992229
